Organism: Homo sapiens
Source: Harmonizome dataset Carcinogenome Chemical Perturbation Carcinogenicity Signatures
Set type: small molecule perturbation
Association: gene-small molecule perturbation associations by differential expression of gene following small molecule perturbation
Measurement: gene expression by L1000 assay

Increased expression (12):
LGMN ABCC5 DENND2D TXNL4B C5 FBXL12 PRR7 SLC10A3 FCHO1 SLC37A4 KLHL9 TEX10

Decreased expression (10):
NGRN CD320 CBR3 MSMO1 DCK PRCP HMG20B HMGCS1 KLHL21 RTF2

Gene list: CRCGN017_MCF10A.TP53.M_24H:P08
procarbazine 32.95 um perturbation at 24 h in MCF10A.TP53.M (Carcinogenome)
